Organism: Mus musculus
Source: Enrichr library Gene Perturbations from GEO
Set type: genes differentially expressed after knockdown, knockout, mutation or overexpression of the named gene
Resource: http://www.ncbi.nlm.nih.gov/geo/

Up-regulated or higher (236):
Entpd4 Timmdc1 Hdgf GM9817 Cxcl13 Tcap Actn2 Pdss2 Ubc Eif3c Morf4l1-ps1 Crip2 Lsm14b Fitm2 Plac9 GM19831 Alpk2 Alpk3 Snrpb Gpc1 Mdh1 Man2c1 Hspa1b Cd81 Cdc14b
Cox6c LOC100503721 Acot2 Atp6ap2 Gpx3 Cited2 Hba-a2 Aox1 Lamtor1 Hmox2 Ca3 3930401B19Rik Gpam Gm15417 Ivd Elob Ndufb7 E430024C06RIK Eif3g Hspb6 Rgcc Mdh2 Morf4l2 Insig1 Myh2
Ighm Rrs1 Ubl7 Trim28 Oaz1 Clip1 Upf1 Myl12a Macrod1 Atp5me Krtap5-1 Scamp3 Hspb1 Gpat3 Rai2 Mical3 Igha Maged2 Gm8615 Slain2 Cmya5 Gnai2 Tcn2 Gpi1 Cat
Pim3 Tpm2 Glul Zfp317 Iglc3 GM19586 Fam174b Rps29 Ndufs7 Kmt2d Tmem42 Qdpr Ywhaz Pdk4 Ldhb Gm13430 LOC100505062 Aldoa Pink1 Cfd Srl Pkig Gm4076 Slc25a4 Sephs2
Tomm34 Tgm2 Hamp Pttg1ip Slc25a34 Mrpl44 Nfkbia Polr2b Myom2 Hsph1 Anapc5 Ndufv1 Pacsin2 Nnt Ctnna1 Pdcd4 Ran Tob2 Hrc Ndufs3 Hbb-b1 Ppdpf Snx17 Egr1 Mylk3
Oas1e Atp5mc3 Igkv6-23 Htra1 Parm1 Nrap Rps21 Slc44a2 Cox5b Ywhae Arl3 Igkv8-30 Cfl1 Atp2a2 Mid1ip1 Atp2a1 Il2rg Sptan1 Acat2 Ppp2r1a Adrm1 Rab7 Ypel3 Laptm4b Gm10709
Pfkfb1 Prpf19 Retnla Aldh9a1 Hadh Gm16374 Rnaset2a H1f2 Ncdn Acacb Cdh2 Gm9790 Mup7 Bri3 Myh9 1200015M12Rik Ctbp1 Myl3 Twf2 Chchd10 Adipoq Actc1 Jchain Mief2 Tnnc2
Myh1 Gltp Idh3b Gm12481 Map1lc3a Spsb1 Cox8b Rnf40 Rpl14 Clu Dbp Qrich1 Bgn 0610009L18Rik Vdac1 Selenop Dmpk Rpsa Crat Exoc6 Selenbp1 Phkg1 LOC433053 Tnnt3 Pygm
Gatd3a Cox6a2 Smim14 Fsaf1 Rps13 Atp6v0c Akr1a1 Uqcrc1 Actr3b Maf1 Nipsnap2 Frmd4a Sumo1 Jup Cyp2e1 Dnase2a Cuta Usp2 Scd1 Igkv15-103 Myh6 Aco2 Tmem181b-ps Dvl1 GM19420
Ppif Iscu Myh7 Mknk2 Pltp Rheb Rexo2 Acadsb Bltp2 Erdr1x Mt1

Down-regulated or lower (364):
1110059G10Rik, Abce1, Abracl, Acadvl, Acot13, Acot9, Acyp2, Aimp1, Ankrd1, Anxa1, Apip, Apoo, Aqp1, Arpc3, Asnsd1, Aspn, Atp5f1b, Atp5mf, Atp5mj, Atp5pb, Atp5pf, Atp5po, Aurkaip1, AW112010, B2m,
Bag1, BC028528, Bccip, Bcl6b, Bsg, Bud31, C1qb, Cab39, Calm1, Calm2, Calu, Capn2, Cav1, Cbr4, Ccng1, Ccnl1, Cd59a, Cd83, Cd9, Cep20, Chchd2, Chmp2a, Ckmt2, Clic1, Clk1,
Cmbl, Cnbp, Col1a2, Col3a1, Col4a1, Commd3, Cop1, Cops2, Coq2, Coq9, Coxfa4, Crip1, Csde1, Csrp3, Cst3, Scp2, Ctla2a, Ctsd, Ctsl, Ctss, Dbi, Dcn, Derl2, Dmac1, Dnajc15,
Dpt, Dstn, Dynlrb1, Ech1, Eef1a1, Eif2s3y, Eif3i, Eif4a1, Eif4a2, Emc2, Emcn, Emg1, Emp3, Eno3, Erh, Ero1a, Etfa, Etfb, Etfdh, Fabp4, Fabp5, Fam168b, Fcgr3, Fh1, Fhl2,
Fkbp3, Fstl1, Fth1, Fxyd5, Gabarap, Gapdh, Ghitm, Glrx3, Cycs, Gm10269, Gm10336, Gm11847, Gm12191, Gm12508, GM19558, GM20249, GM20309, Gm2710, GM3601, Gm5805, Gm6402, Gm7536, Gng11, Got1, Gpbp1,
Gpx8, Gsta4, Gstm5, Gtf2a2, H2-L, H2bc22, H2bc4, H3f3a, H3f5, Hacd1, Hat1, Hexa, Hfe, Hmgb1, Hnrnpa3, Hopx, Hsp90b1, Hspa5, Hspa8, Hspe1, Ifitm3, Iigp1, Immp1l, Immt, Isca2,
Itgb1bp2, Itpripl2, Klf10, Klhl9, Laptm4a, Ldha, Lgals1, LHFP, Lilrb4a, LOC100044627, LOC100048552, LOC100504949, LOC100505027, LOC630855, Luc7l3, Lum, Ly6a, Ly6c1, Lyz1, Lyz2, Mapkapk5, Mcee, Mcur1, Med21, Mfap5,
Mgp, Mlf1, Mmp12, Mpc1, Mrpl12, Mrpl13, Mrpl18, Mrpl24, Mrpl30, Mrpl32, Mrpl42, Mrps18c, Mrps21, Mrps33, Mrps28, Mrps35, Msrb3, Myl1, Myl6, Mylpf, Myoz2, Myzap, Naa20, Naca, Ndrg2, Ndrg4,
Ndufa1, Ndufa13, Ndufa8, Ndufa9, Ndufab1, Ndufaf4, Ndufb10, Ndufb3, Ndufb4, Ndufs1, Nedd8, Npm1, Nppb, Nptn, Nrep, Nupr1, Oaz1-ps, Ogn, Otud6b, Paip2, Pam, Pcna, Pdlim5, Perp, Pfdn1,
Pfdn5, Plaat3, Rbp7, Polr2g, Pomp, Postn, Ppargc1a, Ppia, Ppib, Ppp1r3c, Prdx3, Prelid3b, Pros1, Prxl2c, Psma2, Psma3, Psma4, Psma7, Psmb1, Psmb5, Psmb6, Psmb7, Psmd12, Psmd8, Psme1, Ptgds,
Pvalb, Pyurf, Rabggtb, Rack1, Rcan2, Rgs5, Rnase4, Rpl10, Rpl11, Rpl12, Rpl13a, Rpl14-ps1, Rpl17, Rpl17-ps10, Rpl19, Rpl22l1, Rpl27a, Rpl3, Rpl32, Rpl34, Rpl35a, Rpl36, Rpl36al, Rpl36a, Rpl38, Rpl4,
Rpl5, Rpl6, Rpl7, Rpl7a, Rplp0, Rplp1, Rps10, Rps12, Rps14, Rps15a, Rps18-ps6, Rps19, Rps2, Rps23, Rps24, Rps27a, Rps27l, Rps3a1, Rps5, Rps6-ps4, Rps7, S100a1, S100a10, S100a11, S100a6,
Sar1b, Sat1, Cd36, Sdhaf4, Selenof, Selenok, Sem1, Serpinb6a, Sfrp2, Spp1, Skp1, Slc25a11, Slc25a46, Slc25a5, Slc30a4, Slc35f5, Smim15, Smim26, Smpx, Snrnp27, Snrpe, Sparc, Spcs1, Srgn, Srp54a,
Srp9, Ssh2, Ssr3, Suclg1, Sult1a1, Swi5, Tdg, Tfrc, Thbd, Timm17a, Timm21, Timm23, Timm8b, Tmco1, Tmsb4x, Tmx1, Tnnc1, Tnni3, Tomm5, Tspan3, Tstd3, Tuba4a, Txnip, Ube2e1, Ufc1,
Uqcc5, Uqcr11, Uqcrfs1, Uqcrh, Vdac2, Vdac3, Wfdc17, Yipf7, Ypel2, Ywhah, Zranb2

Set: CMAHP KO mouse GSE16438 sample 447
Study: GSE16438
